PrPC_KO_GDS4352_358_mouse_Developing hippocampus from FVB newborns (4.5-day-old)
Mus musculus (genes given as human orthologs), Harmonizome dataset GEO Signatures of Differentially Expressed Genes for Gene Perturbations

Study: GDS4352
Link: http://www.ncbi.nlm.nih.gov/geo/query/acc.cgi?acc=GDS4352
Set type: gene perturbation
Association: gene-gene associations by differential expression of gene A following perturbation of gene B
Measurement: gene expression by microarray

Increased expression (259):
RPS2, MANF, UBE2V2, PROX1, SIN3B, GHDC, MRC1, CTNNA1, KLF9, CCR4, RASGRP1, CXCL10, HAPLN1, CRP, VWF, ADM, UPF2, GAB3, NRG4, ADD3, DCN, PSD3, CABP5, NKD2, HLF,
ADCY8, PRDX6, USP18, CPNE6, EML5, B4GALNT2, ST13, GUCY1B1, KCNIP1, SERPINF1, ABHD3, DUSP1, CXCL2, GBP6, SERF2, S100A4, ERCC8, HSD11B1, ENPEP, NEFL, SFT2D2, THYN1, RSAD2, ITGB5, CLDN10,
F13A1, LRRTM2, ATP6V1G2, KCNIP4, SCUBE2, FAM53A, OR13J1, MGP, TM7SF2, STARD4, RCAN3, CWC22, MOG, PCDH20, MRPL50, EXTL1, PKP2, NKX3-2, SMOC2, ITIH5, ENC1, SLC10A1, CALHM2, DDOST, NOP2,
JUNB, RC3H2, PTPRB, GJB2, STMN3, OCA2, CETN1, GLDC, FAM227B, VPS26B, ACOT2, CRY1, NDUFAF1, RHBDL3, ARHGAP24, NSUN5, TBX18, STK38, LIPF, MAP3K3, PTPN14, BFSP1, GABRA1, AQP3, CD207,
CCL2, CAMK2A, ABT1, S100B, ALDH1A1, LYNX1, PTGES, RHO, BTD, EDN1, MCAM, MYO1C, TANGO2, ALOX15B, SOD3, DPH6, OSR1, SOWAHA, CNEP1R1, NEFH, KL, UQCR11, KCNJ12, RASGRF1, WDR12,
MYOC, VIT, GABRR2, GJB6, MRPS18B, SACK1G, IYD, SLC14A1, SP1, IFIT1B, PRSS35, CPLX2, ICAM1, DTD1, TMEM163, IFI44, NDUFB8, SLC1A4, EIF4B, NF1, PF4, CLTA, PSMB8, PAF1, DGKG,
RASSF5, FA2H, DUSP16, EFEMP1, DPPA2, KCNN4, NGDN, ANKRD33B, ALAS2, TTR, LCT, NR3C1, SLC25A38, ZFAND3, ABHD17C, EML6, AMHR2, C3, PAICS, HAPLN2, C1QL3, FAM131A, KRT14, AMPD3, VEGFD,
RPS6KA2, PRKCG, SLC47A1, GPR37L1, COL1A1, EXO1, SLC6A20, SGTB, NPY2R, LSS, CDH9, TENT5C, CMBL, RELB, JAG1, SMYD1, P2RY4, GSDME, METTL27, ARG1, ICAM5, RIN2, LYVE1, CHRM1, HTR4,
ERBB2, THEMIS2, FMOD, MED7, PSEN2, RNF14, RAPGEF4, SOX2, EPYC, FOXC2, COL6A1, GPAT4, HGS, METTL5, ZP3, CYP2C8, CA8, CDH1, SMC1B, VSTM2B, AQP1, ANTXR1, SYTL2, PCDHA11, S100A1,
NUDT22, KCNJ3, GPRC6A, P4HA1, KDELR1, ABCC1, HNRNPH2, NPTX1, SCN8A, CD163, SQSTM1, LRRK2, FOS, PPARGC1B, ALDH1A2, ZDHHC7, ATF3, LRRC26, DENND5A, UBE3B, SIAH2, LAMC3, PTGDS, PFKP, IL33,
CD38, CD3E, KRT19, COL1A2, ROR2, CFHR1, RPS17, AKR1D1, BDNF

Decreased expression (218):
AARD, ACO1, ADAM15, AMH, ANG, AP1S2, ARCN1, ATXN7L3B, BACE2, BST1, BUB1B, C1QTNF1, C1QTNF3, C5, CALML4, CCDC159, CCDC28A, CCNA1, CD1D, CD34, CDCA5, CDK1, CENPA, CHAF1B, CHD1,
CHRNA2, CHRNB2, CILP2, CLDN2, CLDN8, CNMD, CNTLN, COX15, CPXM1, CRAMP1, CREBZF, CRLF1, CRNKL1, CRTC2, CSNK1A1, CSTB, CTSE, CYP39A1, CYRIB, DCT, DDX3Y, DDX4, DEPDC1, DLGAP5, DLX4,
DMKN, DNAI4, DNAJB13, DOK4, DPF1, DRC3, DSTN, DUSP14, EIF4EBP2, EIF4H, EMILIN1, EPC1, ETV2, EXT1, FAM50B, FBLIM1, FKBP3, FLCN, FMO1, FSIP1, GABPA, GINS1, GIPC1, GLO1, GPT,
GRAMD1A, HDC, HGSNAT, HHAT, HNRNPA2B1, HNRNPM, HSD17B12, HSD17B8, HSF2, ID2, IFT122, IGF2BP3, IGFBPL1, ILF2, IVD, JADE1, KDM5D, KIF22, KLK11, KNSTRN, LGR6, LPAR3, LPO, LRRC23, LRRC46,
LRRC8A, MAGEB1, MC3R, MCM5, MCM7, MDK, MED31, MEIG1, MESP1, MFAP4, MKI67, MLYCD, MMP11, MNS1, MRPL39, MTMR10, MYB, MYCBPAP, NAPA, NDUFA3, NEUROG2, NFYA, NHLH1, NKAIN4, NKX6-2,
NT5C3A, NT5DC2, NTS, NUP133, NUP35, OAZ2, ORMDL3, PBRM1, PDE4DIP, PDLIM4, PFDN5, PGM1, PLA2G2F, PLEK2, PLEKHG2, PNPO, POLI, POLR2H, PPME1, PRELP, PRKRIP1, PROKR1, PSMA6, PTH2R, PTK2,
PYCR1, RAB10, RAB7B, RACGAP1, RAD21, RBM18, RBM19, RCBTB1, RFNG, RHOG, RIOK2, RMND1, ROPN1L, RPL26, RPS29, RPS6KC1, RSPH1, SAXO4, SAXO6, SERPINB5, SLC22A2, SLC25A28, SLC27A3, SLC29A1, SLC35E1,
SLC39A9, SLC7A2, SMAD6, SMARCC1, SMC4, SOX12, SOX13, SP5, SPA17, SPAG6, SPEF1, SPSB4, STIL, TBX2, TCF19, TCF7L1, TEAD2, TEKT1, TEKT2, TFAP2C, THOC3, TNFRSF11A, TP53RK, TPRG1L, TPRKB,
TRAPPC3, TRIM15, TRIP13, TRPV6, TSKU, TUT1, UFC1, UXT, VPS72, XRN2, YPEL3, ZC3H12A, ZKSCAN1, ZMYND10, ZNF385A, ZNF398, ZNF410, ZNF426
